Organism: Homo sapiens
Source: Enrichr library Ligand Perturbations from GEO
Set type: genes differentially expressed after treatment with a ligand
Resource: http://www.ncbi.nlm.nih.gov/geo/

Up-regulated or higher (443):
ABAT, ABCA8, ABHD5, ACKR3, ADAMTS3, ADRB2, AFAP1, AKAP17A, AKR1B1, AKR1B10, AKR1C2, AKR1C3, ALDH1A3, AMPD3, ANGPTL7, ANKRD46, ANXA10, APOL1, APOL3, APOL6, APOLD1, APOO, ART4, ATF3, ATP2B1,
B4GALT5, BAMBI, BATF3, BCL2A1, BCL3, BDKRB1, BDKRB2, BHLHE40, BHLHE41, BID, BIRC2, BIRC3, BPGM, BSDC1, BST2, BTG2, BTG3, BTN2A2, BTN3A1, BTN3A2, BTN3A3, C10orf88, C1QTNF1, C1RL, C1S,
C3, CAB39, CBR3, CBX7, CCL11, CCL2, CCL20, CCL5, CCL7, CCL8, CCN5, CCNL1, CD69, CD74, CD82, CD83, CDKN2B, CEBPB, CEBPD, CEMIP2, CFB, CFHR1, CLDN1, CLEC2D, CLIC2,
CLIP2, CLK1, CLK4, COL16A1, COL8A1, COL9A3, CPEB3, CRISPLD2, CSF1, CSF2, CSF3, CSGALNACT1, CSRNP2, CTSK, CTSS, CX3CL1, CXCL1, CXCL10, CXCL11, CXCL2, CXCL3, CXCL5, CXCL6, CXCL8, CYLD,
CYP26B1, CYP27B1, CYP7A1, CYP7B1, DAXX, DCP2, DDIT4, DDX60, DHX58, DIO2, DNAJB9, DPP4, DPYD, DRAM1, DRD4, DSE, DUSP1, DUSP5, DUSP6, EBI3, EDNRB, EFNA1, EGOT, EGR1, EGR2,
EGR3, EIF2AK3, ELF3, ELOVL2, ETS1, FABP4, FAM110B, FAM117A, FGF2, FGF7, FILIP1L, FOS, FOSL1, FOXO1, FRK, FZD8, GABARAPL1, GABARAPL3, GABRA2, GADD45A, GAS1, GATA6, GBP1, GBP2, GCH1,
GEM, GFPT2, GHR, GNA15, GPRC5B, GSAP, HAS1, HAS2, HDAC9, HERC5, HERC6, HGF, HIVEP2, HLA-DOB, HSD11B1, ICAM1, ICAM4, IDO1, IER2, IER3, IFI27, IFI35, IFI44, IFI44L, IFI6,
IFIH1, IFIT1, IFIT2, IFIT3, IFIT5, IFITM1, IFNGR1, IFNGR2, IKBKE, IL13RA2, IL15, IL15RA, IL1A, IL1B, IL24, IL32, IL33, IL6, IL7, IL7R, INHBA, INTS6, IRAK3, IRF1, IRF2,
IRF7, IRF9, IRX5, ISG15, ISG20, ITGA1, ITGB8, JAM2, JUN, JUNB, KANSL1L, KCNE5, KCNJ2, KDM6B, KLF3, KLF6, KLF9, KLRC1, KMO, KPNA5, KYNU, LIF, LIPF, LPAR1, LRIG1,
LRRC15, LRRN3, LTB, LYN, MAF, MAFB, MAFF, MAN1A1, MAOA, MAP3K1, MAP3K8, MARCHF3, MCTP2, MEIS1, MEOX1, MINAR1, MMP10, MMP12, MORC3, MREG, MSC, MTHFD2L, MTRF1, MX1, MX2,
MYBL1, MYO1D, NAB1, NAMPT, NAV2, NCF2, NEDD9, NFE2L3, NFKB1, NFKB2, NFKBIA, NFKBIE, NINJ1, NKX3-1, NLGN4Y, NMI, NNT, NPAS2, NR4A2, NRP2, NUAK2, OAS1, OAS2, OAS3, OASL,
OLR1, OPTN, OSGIN2, PANX1, PAPPA, PARP12, PDC, PDE4B, PDLIM4, PDPN, PDZRN3, PDZRN4, PELI1, PHF11, PHLDA1, PIGV, PIM1, PIM2, PLA2G4A, PLA2G4C, PLAAT4, PLAU, PLD1, PLGLA, PLK2,
PLPP3, PLSCR1, PMAIP1, PNRC1, POPDC2, PPM1D, PPM1H, PPP1R10, PPP1R15A, PPP3CC, PRKCH, PRRX1, PSMB10, PSMB8, PSMB9, PTGER4, PTGES, PTGS2, PTX3, RARB, RARRES1, RBM47, RCAN1, REL, RELB,
RFX5, RHOB, RIGI, RIPK2, RND1, RNF114, RNF19B, ROBO1, RRAD, RSAD2, RSRP1, RTP4, RWDD2A, S100A3, SAMD9, SAMHD1, SAT1, SDC4, SELE, SEMA3C, SERPINA3, SERPINB2, SGK1, SHFL, SHISAL1,
SLC11A2, SLC12A7, SLC15A3, SLC19A2, SLC22A3, SLC25A28, SLC25A37, SLC2A6, SLC31A2, SLC39A14, SLC39A8, SLC43A3, SLC7A2, SLC7A7, SMAD3, SNAPC1, SNCAIP, SOD2, SORD, SOX17, SP110, SPATA2, SPECC1L, SPRY2, SPRY4,
SQOR, ST3GAL1, STAR, STAT1, STAT5A, STEAP1, SUSD6, SYNGR3, TAF1A, TAP1, TAPBPL, TBC1D22B, TCHH, TCIM, TDO2, TGIF1, TICAM1, TJP2, TLE4, TLR1, TLR3, TMEFF1, TMEM140, TMEM39A, TMPRSS2,
TNC, TNF, TNFAIP2, TNFAIP3, TNFAIP6, TNFAIP8, TNFRSF10B, TNFRSF11B, TNFRSF9, TNFSF10, TNFSF15, TNFSF18, TNFSF9, TNIP1, TNIP3, TRAF1, TRANK1, TRIB1, TRIM22, TRIM36, TROAP, TRPA1, TUBD1, TVP23B, TWIST1,
UBD, UBE2L6, UGCG, USP18, UST, VASH2, VCAM1, VNN1, WTAP, XAF1, ZBTB10, ZC3H12A, ZEB2, ZFP36, ZFP36L1, ZFPM2, ZNF267, ZP3

Down-regulated or lower (157):
ADCY7, ADORA2B, AHNAK2, AK5, AKAP12, AMFR, ANP32A, ARL4A, ARL4C, ARNT2, AUNIP, BEX1, BTBD3, CACNA1H, CAND2, CASP6, CCN2, CCND1, CCNE2, CD24, CDCP1, CENPM, CHST15, CITED2, CLCN5,
CNIH3, COPG2IT1, CORO1A, CORO2B, COX20, CPEB1, CUEDC1, CXADR, CYP1B1, DCAF16, DKK1, DLEU2, DNMBP, ECHDC3, EFNB2, EHD3, EMP1, EMX2, EPHB6, ETV1, EZR, FKBP10, FOXL2, GCNT1, GDF5,
GINS4, GOLIM4, GPER1, GPRC5A, GREM1, GUSBP3, HELLS, HES1, HHAT, HSD17B2, HTR2B, ID1, INHBE, INKA2, INPP4B, ITPRID2, KCTD12, KIF26B, KIT, KLF13, KRT18, KRT19, KRT34, LBH, LIFR,
LMNB1, LOC100272216, LOC730101, LYL1, LYPD1, MALL, MCM2, MCM6, MGAT5, MLPH, NES, NFAT5, NOTCH1, NOX3, NPTX1, NR2F1, NR2F2, ODC1, OSR2, PALMD, PDGFA, PDP1, PGAP4, PKIA, PLCXD1,
PLK1, PODXL, PPARG, PRIM1, PSAT1, RASL12, RASSF2, RGCC, RGS2, RGS4, RIPOR2, RTL10, S1PR1, SCN9A, SETBP1, SH3TC1, SHROOM2, SIGLEC15, SLC14A1, SLC20A1, SLC20A2, SLC29A1, SLC38A1, SLC39A7, SLC6A3,
SLCO2A1, SMAD9, SOCS2, SPRY1, SSTR1, ST3GAL5, ST8SIA4, STK32B, SYNE3, TACC2, TAF15, TBC1D2, TEAD1, TEAD4, TGM2, THBS1, TIPARP, TMEM158, TMEM204, TMPRSS6, TRAM2, TRBC1, TRIB3, TSPAN5, TXK,
TXNIP, UAP1L1, ZBED2, ZFP69B, ZNF215, ZNF280A, ZNF395

Gene set: Interleukin 1, beta_human_amnion mesenchymal cells (AMC)_GDS4595_ligand:24
Study: GDS4595
